# BB-40-KK84_0.01uM

Organism: Homo sapiens
Source: Harmonizome dataset NIBR DRUG-seq U2OS MoA Box Gene Expression Profiles
Set type: drug perturbation
Association: gene-drug perturbation associations by differential expression of gene following drug perturbation
Measurement: gene expression by RNA-seq

Dose=0.01uM, N-(6-Aminohexyl)-5-Chloro-1-Naphthalenesulfonamide, Calmodulin Antagonists;K(V)11.1 (erg1) Channel Blockers;K(V)1.5 Channel Blockers targeting CALM1, KCNA5, KCNH2 (Novartis, 5681)

Increased expression (4):
RPLP2 RPS9 DHPS FKBP1A

Link: https://pubchem.ncbi.nlm.nih.gov/compound/5681
